# nitrofurantoin

Organism: Homo sapiens
Source: DSigDB
Evidence: expression signature from Connectivity Map microarrays

Down in HL60 cells (1):
APP

Up in MCF7 cells (1):
- CHAC1 (ChaC glutathione specific gamma-glutamylcyclotransferase 1)
